Organism: Homo sapiens
Source: Harmonizome dataset Tahoe Therapeutics Tahoe 100M Perturbation Atlas
Set type: drug perturbation
Association: gene-drug perturbation associations by differential expression of gene following drug perturbation
Measurement: gene expression by RNA-seq

Increased expression (100):
- FN1 (fibronectin 1)
- GPC6 (glypican 6)
- EFNA5 (ephrin A5)
- PDE10A (phosphodiesterase 10A)
- PDE4D (phosphodiesterase 4D)
- CXCL8 (C-X-C motif chemokine ligand 8)
- NDRG1 (N-myc downstream regulated 1)
- MYOF (myoferlin)
- USP9X (ubiquitin specific peptidase 9 X-linked)
- EZR (ezrin)
- KTN1 (kinectin 1)
- MAP4 (microtubule associated protein 4)
- PLOD2 (procollagen-lysine,2-oxoglutarate 5-dioxygenase 2)
- TNRC6B (trinucleotide repeat containing adaptor 6B)
- SAMD4A (sterile alpha motif domain containing 4A)
- FMN1 (formin 1)
- ARHGAP42 (Rho GTPase activating protein 42)
- EEF2 (eukaryotic translation elongation factor 2)
- CDH11 (cadherin 11)
- TTC3 (tetratricopeptide repeat domain 3)
- SERPINE2 (serpin family E member 2)
- DLG1 (discs large MAGUK scaffold protein 1)
- HIVEP2 (HIVEP zinc finger 2)
- CEMIP (cell migration inducing hyaluronidase 1)
- DST (dystonin)
- CALR (calreticulin)
- IMMP2L (inner mitochondrial membrane peptidase subunit 2)
- IPO7 (importin 7)
- EPS8 (EGFR pathway substrate 8, signaling adaptor)
- GLIS3 (GLIS family zinc finger 3)
- LRP12 (LDL receptor related protein 12)
- RABGEF1 (RAB guanine nucleotide exchange factor 1)
- LMO7 (LIM domain 7)
- AGAP1 (ArfGAP with GTPase domain, ankyrin repeat and PH domain 1)
- DNAJC5 (DnaJ heat shock protein family (Hsp40) member C5)
- RALGPS2 (Ral GEF with PH domain and SH3 binding motif 2)
- NALF1 (NALCN channel auxiliary factor 1)
- PRKG1 (protein kinase cGMP-dependent 1)
- SND1 (staphylococcal nuclease and tudor domain containing 1)
- PLEC (plectin)
- RAB7A (RAB7A, member RAS oncogene family)
- TIMP3 (TIMP metallopeptidase inhibitor 3)
- NHS (NHS actin remodeling regulator)
- ACTG1 (actin gamma 1)
- ROCK2 (Rho associated coiled-coil containing protein kinase 2)
- MYO10 (myosin X)
- CNKSR3 (CNKSR family member 3)
- AREG (amphiregulin)
- RBM39 (RNA binding motif protein 39)
- H1-0 (H1.0 linker histone)
- MGAT5 (alpha-1,6-mannosylglycoprotein 6-beta-N-acetylglucosaminyltransferase)
- BRD2 (bromodomain containing 2)
- HSP90B1 (heat shock protein 90 beta family member 1)
- TXNRD1 (thioredoxin reductase 1)
- RPL23 (ribosomal protein L23)
- ARHGAP26 (Rho GTPase activating protein 26)
- ERBIN (erbb2 interacting protein)
- EGFR (epidermal growth factor receptor)
- HSP90AB1 (heat shock protein 90 alpha family class B member 1)
- BAZ1B (bromodomain adjacent to zinc finger domain 1B)
- AKAP12 (A-kinase anchoring protein 12)
- ID1 (inhibitor of DNA binding 1)
- ZFYVE16 (zinc finger FYVE-type containing 16)
- PTPRG (protein tyrosine phosphatase receptor type G)
- ANKRD11 (ankyrin repeat domain 11)
- MYH9 (myosin heavy chain 9)
- GOLGA4 (golgin A4)
- RPS25 (ribosomal protein S25)
- PUM2 (pumilio RNA binding family member 2)
- SETD5 (SET domain containing 5)
- ACTN4 (actinin alpha 4)
- GAPDH (glyceraldehyde-3-phosphate dehydrogenase)
- TM4SF1 (transmembrane 4 L six family member 1)
- P4HB (prolyl 4-hydroxylase subunit beta)
- PTPN12 (protein tyrosine phosphatase non-receptor type 12)
- RPS6KA3 (ribosomal protein S6 kinase A3)
- LSAMP (limbic system associated membrane protein)
- SVIL (supervillin)
- FHL2 (four and a half LIM domains 2)
- IGF2BP2 (insulin like growth factor 2 mRNA binding protein 2)
- RPS4X (ribosomal protein S4 X-linked)
- ZNF609 (zinc finger protein 609)
- HSPA9 (heat shock protein family A (Hsp70) member 9)
- IER3 (immediate early response 3)
- DNAJB6 (DnaJ heat shock protein family (Hsp40) member B6)
- GFPT1 (glutamine--fructose-6-phosphate transaminase 1)
- SBF2 (SET binding factor 2)
- SLC25A36 (solute carrier family 25 member 36)
- YAP1 (Yes1 associated transcriptional regulator)
- DCBLD2 (discoidin, CUB and LCCL domain containing 2)
- FNDC3B (fibronectin type III domain containing 3B)
- PSD3 (pleckstrin and Sec7 domain containing 3)
- SERPINE1 (serpin family E member 1)
- ANXA2 (annexin A2)
- HNRNPA2B1 (heterogeneous nuclear ribonucleoprotein A2/B1)
- ZNF638 (zinc finger protein 638)
- TPM4 (tropomyosin 4)
- CSNK1G3 (casein kinase 1 gamma 3)
- FNBP4 (formin binding protein 4)
- IGF2R (insulin like growth factor 2 receptor)

Decreased expression (100):
PABPC1, ERO1A, ROBO2, LRP1B, RBPJ, UBR5, HSPA5, IFIT2, PTMA, GNPDA1, PRKCA, RPS6, VIM, HSP90AA1, ASPH, BRWD1, KMT2C, RERE, TENM3, SPAG9, EIF1, FTL, TPT1, FAM13A, GBE1,
RAB10, KDM4C, ZCCHC7, RPLP0, CD55, RPL11, MAML3, TMSB10, KDM5B, PGK1, RPS8, VMP1, HMGA2, AKAP9, WAC, FMNL2, AP3B1, P4HA1, PKM, HNRNPH1, ARID4B, SLTM, CALM2, MATR3, PPP3CA,
ZFAND3, HNRNPC, ELL2, ATP2C1, USP34, ANKRD12, MT2A, NFAT5, TFRC, NCOR1, STC1, GCC2, RACK1, LPP, MACF1, RPL35A, AKAP13, RPS23, PRRC2C, RORA, NFIA, TAX1BP1, RPLP2, TNPO1, RTN4,
TCF7L2, TOP1, EXT1, RPL12, NKD1, ARHGEF12, PCBP2, MED13L, RPL36, AFTPH, USP3, ARID1B, TAF1D, MED13, LOC102724023, B2M, RPS12, RAD51B, WSB1, PAN3, NIPBL, CCDC47, ZSWIM6, JMJD1C, TPD52

Gene list: Cepharanthine_NCI-H596
Cepharanthine perturbation in NCI-H596 cell line (Tahoe Therapeutics)
